Organism: Homo sapiens
Source: Enrichr library LINCS L1000 Chem Pert
Set type: genes differentially expressed after treatment with a drug or compound
Resource: https://clue.io/

Up-regulated or higher (61):
- AGT (angiotensinogen)
- AKR1C3 (aldo-keto reductase family 1 member C3)
- ALAD (aminolevulinate dehydratase)
- ALDH4A1 (aldehyde dehydrogenase 4 family member A1)
- BEX1 (brain expressed X-linked 1)
- BLNK (B cell linker)
- CA1 (carbonic anhydrase 1)
- CASP1 (caspase 1)
- CCL5 (C-C motif chemokine ligand 5)
- CDKN2C (cyclin dependent kinase inhibitor 2C)
- CEBPA (CCAAT enhancer binding protein alpha)
- CES2 (carboxylesterase 2)
- CHI3L1 (chitinase 3 like 1)
- CTSG (cathepsin G)
- DEFB1 (defensin beta 1)
- DUSP22 (dual specificity phosphatase 22)
- EPHX1 (epoxide hydrolase 1)
- ERBB2 (erb-b2 receptor tyrosine kinase 2)
- FABP1 (fatty acid binding protein 1)
- FOSL2 (FOS like 2, AP-1 transcription factor subunit)
- FOXN3 (forkhead box N3)
- GAP43 (growth associated protein 43)
- HDAC9 (histone deacetylase 9)
- ID1 (inhibitor of DNA binding 1)
- IMPA2 (inositol monophosphatase 2)
- LGALS1 (galectin 1)
- LMO2 (LIM domain only 2)
- MAF (MAF bZIP transcription factor)
- MINDY1 (MINDY lysine 48 deubiquitinase 1)
- MPC2 (mitochondrial pyruvate carrier 2)
- MPO (myeloperoxidase)
- MSRA (methionine sulfoxide reductase A)
- MTMR11 (myotubularin related protein 11)
- NHERF1 (NHERF family PDZ scaffold protein 1)
- NIPSNAP1 (nipsnap homolog 1)
- NREP (neuronal regeneration related protein)
- PBLD (phenazine biosynthesis like protein domain containing)
- PCBP2 (poly(rC) binding protein 2)
- PDGFD (platelet derived growth factor D)
- PDLIM1 (PDZ and LIM domain 1)
- PDZK1IP1 (PDZK1 interacting protein 1)
- PIK3R1 (phosphoinositide-3-kinase regulatory subunit 1)
- PTGER4 (prostaglandin E receptor 4)
- PTX3 (pentraxin 3)
- RBKS (ribokinase)
- RGS4 (regulator of G protein signaling 4)
- RNASE2 (ribonuclease A family member 2)
- RPS4Y1 (ribosomal protein S4 Y-linked 1)
- SESN1 (sestrin 1)
- SGK1 (serum/glucocorticoid regulated kinase 1)
- SHC1 (SHC adaptor protein 1)
- SLC4A4 (solute carrier family 4 member 4)
- SYT11 (synaptotagmin 11)
- TLR4 (toll like receptor 4)
- TMT1A (thiol methyltransferase 1A)
- TRD (T cell receptor delta locus)
- TRIB2 (tribbles pseudokinase 2)
- TST (thiosulfate sulfurtransferase)
- UCHL1 (ubiquitin C-terminal hydrolase L1)
- VAT1 (vesicle amine transport 1)
- WWOX (WW domain containing oxidoreductase)

Down-regulated or lower (65):
ALOX5, ANXA3, APOD, ATF5, BAD, C7, CCL19, CELF2, CKM, CXCL1, CXCL13, CXCL9, DCN, DPT, DSG2, DUSP6, EPHA3, FABP4, FBLN5, FILIP1L, FOSL1, G0S2, GLRX, GRWD1, GSTM3,
GUCY1A1, ICAM1, IER3, IGF1, IGHM, ITGA6, ITGB5, KIFBP, KRT19, LAMB1, LTF, LUM, LYPLA1, MCAM, MMP9, MTUS1, MYBPC1, MYRF, NR2F2, NRN1, PDLIM5, PHLDA1, PNP, RAPGEF5, S100P,
SDC2, SLCO4A1, SLN, TBC1D4, TBC1D9, TCFL5, TCL1A, TFF3, TGFBR2, TIMP3, TNFRSF21, TNNC1, TOX3, TSPAN13, URI1

Gene list: LJP007 HEPG2 24H-AZ-628-0.12
